Set: CPC019 A549 24H-BRD-K86899078-10.0
Species: Homo sapiens
Database: Enrichr library LINCS L1000 Chem Pert
Set type: genes differentially expressed after treatment with a drug or compound
Resource: https://clue.io/

Up-regulated or higher (72):
ABCF2 ADGRE5 AK2 AKR1C2 ALDH3A2 ALG12 APOBEC3A ARHGAP22 ARHGAP28 ATG12 ATP1A1 ATP6V0A1 ATP6V0E1 BAX BCKDHB CA12 CAPRIN1 CBFA2T2 CBLL1 CCKAR CDC20 CDC40 CEP68 CEP76 CGREF1
CHCHD7 CHRDL1 CLCN7 CLPX CLU CNOT6 COL4A3 CRBN CYP1A2 DEFB1 DENR DNAH3 DNMT3L DSG2 EAF2 ENSA ETV2 FAM149B1 FOSL1 FRMPD1 GNAT1 GNB5 HSD17B11 IKZF1 IL27RA
ITGA4 JPT2 KBTBD11 KDM4B KIF1C MIA2 MRPS16 MSH6 NAV2 NAXD NOTCH1 P2RY2 PKP3 PMAIP1 PRAF2 RTN3 SLC5A6 STK10 TATDN2 TRIM13 ULK2 ZC3H7B

Down-regulated or lower (25):
ADAM3A, AOX1, ATG9A, ATP2B2, BSPRY, CALCB, CALU, CLEC16A, CLSTN1, COPS8, FMO2, GABRA4, GMIP, HCG4B, HFE, IFNA2, IFT81, LRP10, NALF2, RAB31, SESN1, STAMBP, TES, TGFB2, TRPM3
